# eed_20123906_mouse_embryonic_stem_cell_lof_mouse_gpl1261_gse19076

Organism: Mus musculus (genes given as human orthologs)
Source: Harmonizome dataset GEO Signatures of Differentially Expressed Genes for Transcription Factor Perturbations
Set type: transcription factor perturbation
Association: gene-transcription factor associations by differential expression of gene following perturbation of transcription factor
Measurement: gene expression by microarray

Increased expression (680):
DKK1 CYCS PROSER2 CKAP4 USP47 SLCO2A1 AKT1 CYP26A1 TAX1BP3 SOX17 SFMBT2 CX3CL1 SGPP2 GJA3 GATA6 SUCLG1 FEZ2 DSG2 BMAL2 ZDHHC23 UGT2B10 DUSP9 TFPI SRGN ERRFI1
BMI1 ETS1 RPL13 LCLAT1 ZFX TCF7L2 PPFIBP1 UBASH3B FOXA2 SLC7A2 CELF2 PLEKHG3 PAG1 PARP4 SDR39U1 NRK HOXD9 GPC4 ADAMTS9 PLAUR ALOX15 AKNA SGPP1 CTTN TBX18
FOXC1 IGF2R COL4A1 KCNJ8 RCOR3 CLGN ATP8B1 NPTN TPBG PTHLH ADAM10 EPB41L1 TMEM108 TEAD4 NPPB ETV3 TPST2 NEDD9 LDLR RINT1 ABHD14B TDRD5 LAMB1 NFATC1 MEIS1
LHX1 EPAS1 RPIA COMMD7 SCARF2 BEND5 KLB HMX1 MOSMO ABCB6 SERPINB8 FRRS1L BICC1 AFP MARCHF8 HOXA9 SAMD14 PGA5 AGPAT2 ZIC1 ARFGAP2 LUC7L2 CLCN5 NFIA CALB1
HOXB9 GALNT2 HTR1D LAD1 SH3BP5 HOXA1 DDAH1 SLC6A7 FOXD2 RAB38 REEP1 COL27A1 JCAD BID HOXD10 F3 ADRB1 CALHM5 GRIK3 PRICKLE2 FRK KCMF1 CDC42EP1 FLRT3 ALG14
HLA-A PAPSS2 EMP1 MYOF EDEM1 MBOAT1 HDHD5 ST3GAL6 HIPK2 EPHB6 STYK1 ZYX SNX24 HS3ST1 AMOT SNCA SLC9A5 RAB12 NIPA2 ZC3H12A CINP HOXD13 SURF4 CHP1 WWOX
KITLG DUSP16 IER5 PATJ BMP2 CTSZ EPS15 TMEM59L HOXA11-AS LPAR3 TMEM144 ROR2 SLC25A24 RUSC2 SLC39A6 PLPPR4 AIRN AGTR1 ISLR2 TGFA RAB29 PTMS NUCB1 COL4A2 PHC2
RNF182 OSBPL3 ATP6V1C2 SPRYD3 ZFPM1 TMEM150A GGT1 CBX8 PAQR5 POU3F3 MRPL33 ZBTB7B CBX4 CDC50B DRAM1 IL17RA NHERF1 LAMA1 TEX13B EVA1A PRKD1 KIFC3 RBM47 MMGT1 MOB1A
FAM217B TM9SF3 FAM3C SEMA4F FGFR1OP2 SOAT1 LHX2 UBE2H GOLT1B MPZL3 COBLL1 RASSF8 TCAF1 ARHGEF19 MYO1B MYO5B LIMD1 EIF1B VOPP1 TEX261 EPHB3 GEM TWIST1 CCDC134 CHN2
GNAI2 PDLIM4 ARHGAP31 IL1RAP CCN1 CLIC3 PGLYRP1 TPRKB PIP5K1B KDELR2 EGFLAM CD28 GATA4 HMGB3 MCC ME1 MIR22HG M6PR MIXL1 PDLIM1 CNTNAP2 FOXJ2 CBLN1 POFUT2 CERS6
ARMC2 RAB33B OTX1 DUSP3 ELAC1 SLC44A2 FNDC3B SLC52A2 LHFPL2 PLAC1 CALU IGFBP5 ST8SIA6 GFPT1 TRIM47 CYP4V2 OTULINL EPHX4 NUDT11 TNFSF9 SGMS2 DPP4 DLX3 MYO18A PTH1R
ANXA4 ANKRD1 PDGFRA B3GALNT1 S100A14 ATRNL1 HMGN3 PLA2G7 ATP4A NR2F2 GLIS3 RAB8B ELK4 CCND2 NFKBIZ ZNRF2 PRKAA2 NHSL2 EEIG2 SPARC IGF2-AS HLA-DQB1 FHDC1 STARD9 DUSP22
FRZB SEPTIN7 PLAGL1 TP53INP2 GNA12 LYNX1 TMOD3 RIC8A FAXC RAMP2 ZNF800 SH3RF2 DGAT2 ATOH1 CDK18 POGK MAN1A1 ERG HILPDA KDELR3 COPG1 HEPACAM2 SERPINH1 BMP1 KCTD10
C9 WNT11 RNF128 TXNDC5 PURG HOXC9 MOB3C ABHD17B PFN4 NKD1 SEPTIN8 SLC16A10 GLB1L RCN1 CD3G PTPN9 NIN HOXD8 SAYSD1 BPGM ITGAV FCGR2A ACKR3 OAZ3 STIMATE
HOXD11 FLNC NKD2 WWTR1 MRPS25 PLCL2 MSL3 GRAMD1C BAG2 FAM217A RAB6B PDIA3 FOXQ1 BAHD1 PROKR1 TMEM109 SIPA1L2 RFTN1 QKI ZC3HAV1 ADGRG6 MEF2A HPCAL4 CHMP2B CREBZF
MFSD6 FBXO2 MTMR11 NECAP1 HKDC1 PLEKHH1 CD47 SAR1A GAS6 RERG HTRA1 UBC GAB2 UGDH BRAF CAMK2A SLCO3A1 CREB3L2 GORASP2 SEL1L RIPPLY3 AKT2 EHD4 GRID2 SMO
PLA2G10 SNX7 FHL1 TMLHE ATP13A3 CHRAC1 CRTC3 MANF RGS2 NRGN PRSS16 ASB8 HOXA10 PTDSS1 NID1 SRPRB MET DACH2 TBX15 SH3RF1 C14orf39 AKR1B10 MLF2 TOR1AIP2 SACK1G
TTLL7 KANK4 TBX1 ENDOD1 IQSEC1 EFL1 AGBL3 MAPT COTL1 VSTM5 PITX1 NAGK SLC7A6 PARP11 MYO1C TUBA8 PPP1R16B TAF11 TPCN1 BEND7 MRPL42 SERPINB6 RAB20 CRYL1 HK1
PDIA4 MSX1 PTK2 ST8SIA1 STX6 CGAS NDRG3 DCX HSD17B7 ITGA3 LPAR1 ARL8B HOXD4 DGKK SIM1 KRT8 METRNL GALNS ACSM5 LY6H CNN2 NKAP HAND2 MINPP1 NR2F1
PLCXD2 TGFBI ACER1 CHST11 ACAA2 PAX3 PCDH7 LSM6 MYORG KCNK6 AMN1 LLGL2 RRBP1 LGALS12 APP BMAL1 PTBP3 HTR4 SMAP1 ACSL4 MYH9 WDR33 SPTSSA REM2 L1CAM
CMTM3 EFHD1 GAS2L3 CRIM1 HOMER2 SOX6 RPN1 MAP3K5 TESC CRISPLD2 CA8 PUS7L BMP6 CR2 PTGR3 THAP12 RASSF3 CHCHD3 PIGR FRMD6 ACVR1 JUN SATB2 ZNF275 ATF3
OSR2 RPN2 ARFGEF1 CHPT1 TBX20 IGFBP4 RNF11 CDC14B TWSG1 PRMT2 SCUBE2 LRRC8E FAM171A1 TFCP2L1 RBP2 RP2 FAM174B TC2N ADGRG1 RAD18 MYT1L MLKL PCGF5 DLX2 LITAF
UCP3 MAPKAPK2 TYSND1 CDCP1 STXBP5 PIGT ZFAND3 TFEC APH1A BDH1 BCL10 MAP7D1 NAP1L4 RAB11FIP5 PXDN VPS4A C1S SYNC PSMF1 RNF146 LANCL2 BCL2L14 CSMD3 TIRAP IL13RA1
CRYAB PARD6B P4HA2 TSPAN33 BOLL COL4A5 MKRN2OS GMPPA PEG3 ACOX1 GUCD1 ITGA6 HOXA11 LRRFIP1 AP1S3 PLBD1 SYNE1 ARHGAP9 ZNF286A RIPK3 AHNAK KLRG2 TAX1BP1 DERL1 GNAO1
ABCD3 SLC43A3 B4GALT1 ANKRD33B KREMEN1 PUDP PLSCR1 YAF2 SYNDIG1L LHX9 CPNE5 ZBTB10 PDLIM5 PRXL2A EOMES FLT1 FLNB TMC7 LENEP PTAR1 CPE CAP1 BLOC1S6 MYL7 KRCC1
RAB2A STXBP6 ACO1 CLU KRT19 PODXL HOXC13 NKAIN1 METTL21A FAM81A DNAJA4 RAP1B SH3PXD2B PDE8A CAMK2D TMED7 LMCD1 HOXC10 GALNT12 BOC TMEM185A PCSK5 BMP8B CPEB2 TNS1
RNF121 C2orf68 NOL3 CIAO2A SGK3 ZUP1 STX17 NT5C3A MYADM GJB3 ZNF32 CD200 ANGPTL1 GYPC MSN PTGER4 SLCO4C1 SERPINB12 TES KHDRBS1 STK26 FOXG1 PDE4DIP JUNB ZBTB16
IKZF5 RASA3 ERLIN2 GGH TNFRSF21

Decreased expression (800):
HELB, NEUROD1, LTB, AKAP8L, SCN2A, C22orf15, ELL, TEFM, CHD2, GPN1, OSGEPL1, EED, RNF135, ENG, ELP6, RNF138, SUV39H2, GET3, PPP2R3C, HSF2, DPP7, DHX16, UNC45B, CDC25A, NAV2,
ZMAT2, PDPR, SLAIN1, MYCBP2, MEG8, ETAA1, NIPSNAP1, CFAP100, LYPLAL1, FBXL3, SS18L1, CCT3, BBC3, PIAS2, NCF2, BPTF, TRIM37, RPL39L, TADA2A, RASAL3, SARNP, PRPSAP2, CEP57L1, KCNK5, THOC6,
ZNF260, YPEL1, TOP1, EIF3C, MTX3, COPS5, MCM3AP, SPTBN1, STOML2, BTBD2, SLC25A5, CUEDC2, ATOX1, ZNF770, KIF13A, KATNIP, BRCC3, SOD2, MRPL39, DDX52, TM9SF2, KLHL7, RSF1, ATAD5, ZBP1,
METAP2, EIF5, FBXO5, NUP43, IFITM3, IER5L, BRPF3, NCBP3, SUB1, NHP2, FOXP1, DENND1C, CAPN3, RBM5, PUS10, MEG3, PEX12, PSMB6, ATG14, USP50, UBE2I, FBXW9, FGF1, TMA16, LTN1,
HEATR5B, COPRS, PCCA, ZSCAN5B, IL1R2, NDUFV1, TTC19, SNRPC, SAP30, DYNC2I2, MTX1, PEX13, SNRNP40, ODAD3, PARP10, PRPF6, SBNO1, IQGAP2, NGRN, RARS1, BCAS3, PPP4R3B, DNAJC5G, AIM2, VPS11,
IPO5, GIT2, BDH2, ZNF365, RBM26, VCF1, STK24, CA6, ZBED5, SNTA1, ARMCX1, CD79A, RAB22A, PCLAF, MXD3, COMMD4, MTNAP1, MSANTD3, MCM10, RBBP4, CPSF4L, MTA1, DGKI, SCRN3, PSIP1,
SAP30BP, DNAJC2, NUP88, ZNF292, SNRNP200, MYBPC2, GPALPP1, UBE3A, PHKB, NECTIN3, SLC25A19, GTPBP4, FGD1, PSMD11, KDM1B, ENAH, DHX35, KBTBD11, MAP1B, NAP1L1, METTL23, EME1, USP11, SEPTIN3, DPYS,
PISD, TUBA1A, SOX13, PTGES3, C2orf80, CSNK2A1, GFER, MRPL55, ALKBH8, RBM48, KIF11, FBXO15, ERCC2, LRRC66, SNRPA1, ANAPC7, ST3GAL3, YBEY, CBX5, RAB34, DNAJB5, NMT1, PAFAH1B1, PVT1, RAP2A,
RNF187, HELLS, MRPS30, TTPA, MRPL15, ST8SIA3, APOL2, DCAF7, PRPS1, GGPS1, PPP1R8, GDI2, AHR, SRSF7, UCHL3, GSTA4, TYW1, CADM2, MCL1, MASP2, ZNF729, CLEC10A, SNAP47, ARID4A, C11orf86,
FRY, MDM2, IMPACT, NVL, CCT4, MAT2B, MRPL21, MAP4K4, SPHK2, LETM2, BCLAF1, CENPQ, PSME2, CABP1, NDUFS1, MFAP3, GTF2F1, FN3K, SUPT6H, FANCL, RAB23, NNAT, KANK2, BAHCC1, KIFBP,
PFDN2, MBTD1, MRPL45, PTK7, DCPS, FAM76B, RNMT, GNA14, GDAP1L1, BORA, ACAD11, LARS1, DDIT4L, UBR7, ELAVL4, ANKLE2, POLE2, COMMD1, BLMH, ING5, ALG10B, CLCNKB, ILF3, AP1G1, MARCKSL1,
ADPRS, SPRED2, NGDN, SIX4, PSRC1, QTRT1, U2SURP, LIMD2, CDK5RAP3, AAAS, IGFBP2, PDE7A, ZC3H6, AARSD1, ABI2, DDX19B, PRORP, SPAG7, SEH1L, PIERCE1, USP8, MORC3, TMC8, BAX, CLN5,
CRADD, SHC1, JMJD6, EIF3A, SMTNL1, RAD1, STAT4, CDC6, PPM1D, SNHG12, RBL2, KLK4, PSMB8, SFI1, NBN, PSMG2, PARP2, BOLA1, ZRANB3, GGACT, CUL4B, STMN2, C1QBP, COPE, PPP3R1,
LYPLA1, HS1BP3, SPATS1, ODF2, TBL1XR1, DDX1, ITGB3BP, ESS2, AQR, LDHD, TNKS2, ZFP82, ZNF569, CCNT2, C9orf78, DDX41, WDR12, NEDD4, ADH5, UTRN, CDS2, LIG3, KLHL22, NFYA, DLGAP3,
OXA1L, MGA, REV1, HEATR6, MTMR3, PWWP2A, C2orf76, RPA2, ZFP2, DNTTIP2, PRRC1, CSNK1A1, ATP6V1D, SLU7, IFITM2, WDR35, XAB2, KDM5D, TAOK1, H3-3A, GART, SMU1, POLD1, NUCLEOLIN, RTF2,
ARL4A, TBP, TRAF4, MRPL49, GCAT, GK5, MARCHF5, MOXD2P, ZNF454, RTN4, CACYBP, BCCIP, USP9X, MED13L, CAMTA2, TRIM9, ENC1, SENP8, MRPL11, DDX6, BRCA1, P2RX3, PCGF2, BAZ2A, PRMT1,
CRLF3, DKC1, METTL3, PRKN, SUPT20H, CCNH, GPT2, DDIT4, TOPORS, NOL9, ETFB, DNAJA2, IQCJ-SCHIP1, CENPT, LDB3, TTC3, TFDP2, DDX46, MRPS31, SINHCAF, XRCC5, STMN1, MRPL22, DOT1L, FNBP4,
APOD, MUTYH, CNBD2, ATP6V1B2, ALYREF, RPS17, UBALD1, DELE1, KANSL1L, CENPP, ZNF605, CDK12, DLL1, MAU2, CDK7, SLC12A8, UBE2G1, HEXIM2, ASXL1, MVB12B, HACD2, ZNF563, ECH1, BCL7A, ZMYM4,
CALCA, COG4, POLA2, MRPL47, NIT2, SNW1, ZEB1, INIP, ANKRD44, NDUFAF6, SELPLG, CCDC167, ZNF616, ARID4B, DPPA4, HMGXB4, DDX17, ZMYM2, SUGT1, SMARCA5, PSMA8, LST1, AP5Z1, RPF1, PRPF3,
PLTP, ZNF354C, RAD50, UCHL5, NMD3, TSPYL3, DTNA, CHEK1, DHX30, PSMC1, POU5F1, CDCA7, PTP4A3, RABEP1, COQ6, CDC73, SF3B2, TGDS, WAS, DRC9, RESF1, RIOK3, ZNF266, SAA4, ZNF8,
PCP2, KPLCE, ERAL1, ZFYVE1, PTBP2, GTF2H1, ECI1, GCM1, PNN, GNL3, UTP18, XPO4, TAOK3, TIMELESS, COIL, UTP6, PPM1F, UBAC2, PPP5C, ZNF622, MCTS2, FAM162A, PRIM2, SSU72, RBM34,
PDCD2, MTSS1, FAM133B, VMA12, ACOT9, CLPP, XPO1, PHIP, UBE2V2, SCPEP1, ZFP37, RBM4B, SGSM2, TP53I11, IRF2BPL, PSMC3, PM20D2, DTD1, CEMIP2, FTSJ3, EXOSC9, CTC1, GGNBP2, CRNKL1, YWHAE,
SMS, PBDC1, SMARCC1, TXLNG, PIGQ, VPS29, ATP6V0B, IL12RB1, B4GALT5, CEMIP, GNG12, MAEL, REEP4, GPR146, RAPGEF3, SSR4, YOD1, TMEM164, MGAT5, SGMS1, ENTPD2, RASSF5, IGSF10, DNM2, SPOCK1,
EFCAB14, TRAM2, HNF1B, RAP2C, FOXD1, KLK10, CDC42BPA, EEPD1, ATP6V0E1, FAM234A, VASH1, GPR160, TSPAN3, SHISA5, TSPAN8, TSPAN12, EPHB2, ARF5, ERP29, GGCX, PPP1R3D, SIN3B, ENTPD5, CREB5, STX11,
PALS2, LARS2, USP12, HPN, LPP, LYPD5, ADAMTS20, VCL, EGFL7, DGCR6, PIK3AP1, CRIP1, SCNN1A, TBX3, F11R, ZC3HAV1L, MTHFD2L, TNS4, CARMIL1, SEC61A1, EML3, SLC35A3, SERPINB1, WNT10A, TBC1D8B,
SRGAP3, DAB2, TRPC4, RAB5IF, G6PC3, IMPA1, NTF3, HLA-E, COPS7A, TSPAN1, ILDR1, TMEM184B, EOGT, SEMA4C, RHOBTB3, MICALL1, GHR, NSD3, HOXA3, MOXD1, ATP11A, TGOLN2, TMTC2, CASKIN2, CPM,
IVD, ZDHHC12, DENND4C, PFKFB2, FLRT2, RPL14, JAGN1, PRKX, SLC9D1, EIF4E2, BSPRY, CEBPA, KIF26A, CDH5, GALNT11, TSPAN7, ZBTB4, SPMIP7, CSF2RA, PKIG, BRWD1, PPIC, MTAP, HMGXB3, FUT8,
PPP1R2, EPHA1, ARSI, PHKA1, HDLBP, F5, BIN1, TDRD7, SUV39H1, NRN1, SLC40A1, IGSF3, CCNY, PLA2G12B, FOXM1, TMCC1, TCAM1P, MMP9, PPP3CC, SFT2D2, ESX1, SLC9B1, B3GNT1, SNX19, PCDHB15,
CACNA1C, LETMD1, DNHD1, TLX1, NFATC2, KCNQ5, HOXB4, TMSB10, TANC2, STAMBPL1, LAMC1, BCL6, R3HDM4, RCOR1, S100A10, KIAA1614, CDX2, RNF103, MED12L, MEF2D, NCOA6, AAGAB, BCAN, GSN, SMARCA2,
PHLDA1, SPECC1, APCDD1, HECTD2, LGMN, IRF2BP2, NOP53, NRIP1, GOLT1A, MICAL3, EEF1AKMT2, NRG1, ZFP36, FXYD3, AIG1, SERINC2, MGLL, GLUL, PRKAR2A, PTK6, APMAP, HOXD1, BACH2, MOB3B, DENND11,
MVD, TUB, STBD1, TMEM267, DAP, SHCBP1L, TTC9C, LAMC2, BHMT2, NIPA1, ZNF711, ARHGEF16, PAQR3, NCAPH, MYZAP, SNX1, CCDC80, NXPE4, FOLH1, HRH1, RBP1, SPINT1, PIGY, ENY2, CSGALNACT2,
DAAM1, CHMP3, TMEM263, NRIP3, NT5E, MTPN, CCDC93, ARHGEF5, PLAT, CDKN2A, DEGS1, NDN, ARHGAP6, ARHGAP17, COL15A1, SLC45A3, KLHL15, CXADR, NCS1, KLF6, L3MBTL3, GLIPR1, MERTK, RFK, MORC4

Study: GSE19076
Link: http://www.ncbi.nlm.nih.gov/geo/query/acc.cgi?acc=GSE19076
